Gene set: WNT1 OE human GSE26656 sample 2356
Species: Homo sapiens
Database: Enrichr library Gene Perturbations from GEO
Study: GSE26656
Set type: genes differentially expressed after knockdown, knockout, mutation or overexpression of the named gene
Resource: http://www.ncbi.nlm.nih.gov/geo/

Up-regulated or higher (408):
MEG8, SH3BGRL2, NET1, UPP1, NR2F1, PHLDB2, ARSI, ANKRD20A9P, SORBS1, PTGFRN, COL4A2, FRMD5, ANKS1B, GLIS3, FZD7, NRP2, TENM4, MX1, IGFBP5, CMTM8, HES6, HAGLR, CHN1, DCN, MLLT3,
CCAR1, BMPR1B, TSN, SLC16A6, DCSTAMP, PAX6, DACH1, CHRNA1, SESTD1, ID3, MLLT11, AFF3, HS3ST5, PRSS35, LEF1, QPCT, SLC40A1, ITPKA, ST6GAL2, HS3ST3A1, DPYSL3, SDC2, RHOBTB1, TULP4, LUM,
HORMAD1, ARNT2, TM4SF18, WSB1, CRACD, RBM24, RAB30, SLC7A8, VASH2, TAGLN3, RASL12, GAP43, PCSK1, AGO3, AOPEP, ASS1, BGN, ST3GAL5, SCUBE3, CSRNP1, TSPAN6, TES, LRMDA, SULF2, PCOLCE2,
CORO2B, ZFPM2, CCN4, HTRA1, HHIP-AS1, TMEM98, IGFBP2, LOC100507165, ANKH, MFAP4, BCL2L11, ID2, ZBTB1, SH3BP5L, FIBCD1, APOD, MMP14, LOXL4, MFHAS1, AXIN2, SOX4, EGR1, LOC100507248, NCK2, ASAP2,
PCDHB14, ITGA1, MEGF10, PRRX1, NANOS1, COL7A1, CFHR1, CRH, FKBP1B, ARL5B, PRRC2C, KCNMB4, SERPINI1, DIRC3, FOS, HS2ST1, LECT2, CPE, SERPINH1, TBXAS1, HMCN1, UTRN, CHST11, CLU, CD24,
RAB4A, TCIM, HOXB6, ACSS3, HOXB2, NFATC2, LOC100509683, IFI6, ARL4A, TGFB2, SAT1, EGR3, SLC2A14, MX2, SOX11, PALLD, ISM1, GAL, HIPK1, BMPR2, CDC42EP5, PTER, SALL1, OPN3, HOXB5,
CAMK1G, MALT1, RBMS3, LRRC32, INAVA, SYTL5, SLC39A10, CLEC2B, PLEKHA1, LOC285628, NOG, PRXL2A, LINC01116, LSAMP, RGL1, PIK3R3, MAN1A1, RNF128, BAALC, RUNX3, FAM133A, LOC100509621, SLC25A21, FOXC1, FGF13,
FLRT2, PWWP3B, ANGPTL1, HSPA1A, TEAD1, GREM1, EGR2, TCF7L1, TUBB2B, IRF7, ATP7A, GAS2, SLC5A3, CCNA1, PTGER4, TPBG, CCDC74A, MIR181A2HG, COL6A3, SLC14A1, ARSL, NINJ2, IGF1R, HOXB7, VAT1L,
LYPD1, NDRG1, TSHZ1, TRDV3, SCARA3, ABCB4, KLRC4, ISG15, OSCAR, F2RL1, SPRED1, ID4, EDNRA, USP37, ANGPTL2, LOC101927027, PDGFRB, MEX3B, C1R, MMP10, DDIT3, TLR4, TCF4, CPXM1, HOXB8,
CTSB, C1orf198, ENC1, LOC100134445, PPP3CA, TLE3, ADM, RAB31, PTPRN, SLC16A14, GAB2, TSKU, ZNF532, LRRN4CL, COL5A1, DNAJC12, LOC100289775, N4BP2, MSX1, SKAP1, SH3RF2, CLEC18A, PLAT, LOC100506718, SBK1,
ZNF22, FAM43A, ZNF711, LOC100507039, TMEFF1, INHBA, KCNT2, ST8SIA5, CLIC2, RARRES1, SOSTDC1, KLRK1, CSPG4, FANK1, SCARA5, NDNF, IL17RD, SLC2A3, DAPL1, GPR137B, NDRG4, C3AR1, FAM107B, PLEKHO1, GASK1B,
MEX3A, DNM3OS, BAMBI, SCN3A, PDE4B, ITGA7, PAM, SERPINB2, EPHX1, PELI2, DCBLD1, ABCB1, COL1A2, PIK3CD, ABHD2, CTSK, TRIB2, IGFBP3, GPNMB, TMEM169, ST6GALNAC3, FNBP1L, VGLL4, LONRF2, DACT1,
KDM7A, ZNRF3, GALC, TMEM47, MAP2, C1orf226, WNT5A, BEAN1, WNT1, IFIT1, ENTREP2, SCG2, ABTB3, CADPS, NGFR, AGTR1, MRPS6, ASPM, PELI1, CYTL1, IGDCC4, SOX2, ZNF117, ACSL1, ADGRL3,
COL9A3, CSRP2, HOXB9, OSR2, TSPAN13, CXXC5, RUBCNL, RFX3, NREP, DRAXIN, HSPA6, KDM5B, RHOBTB3, SOS1-IT1, HSD17B1, HHIP, CALCRL, FERMT3, TLE4, ITGB5, CHRNA9, LOC100506360, GPX7, TNFRSF19, TRIL,
FAM89A, PTHLH, SMARCC1, TMTC2, RGS2, TRIM36, CITED1, GLYR1, KCNQ5, PABPC4L, ANKRD36, TNFRSF21, ADD3, COL1A1, RGS16, MAP2K6, PTPRD, PDGFD, POU3F2, KCTD12, FLT1, PRDM1, ST8SIA4, GOLIM4, BCHE,
SCG5, ARSG, LOC728061, GCHFR, SMIM3, EGFLAM, FZD3, PLK2, COL4A1, EMILIN1, LINC00622, TGFBI, TMEM45A, TNFAIP3, BMP4, ASPHD2, HRH1, TMSB15A, NBPF20, IRX5, MMP9, AEBP1, GPATCH11, RIPOR3, DCLK1,
KLF5, STRA6, IER3, NAP1L3, PRSS33, LAMA2, GRB10, ALDOC

Down-regulated or lower (192):
IL1B, TSPAN4, NRSN2, LOC100509961, PPP4R4, RTN1, DPYD, ALDH3A2, ITGA10, PTGFR, FZD8, DLEU1, PAPPA, SLC16A4, MAP3K7CL, MOSMO, ADK, BASP1, KCNJ2, IL15, ZNF514, FGF5, LOC102724508, RIPK2, MT-CO1,
ITGBL1, CLGN, SLC9A7, CASP1, PDP2, CLMN, STEAP1B, CBR3, NCEH1, CPVL, PLAAT4, VGLL3, TMEM171, MYOF, CHSY3, LINC00326, AVPI1, PRSS12, SLITRK4, CDH19, SERPIND1, SLIT2, KHDRBS3, EGF, RRAS,
GPRC5A, LPIN1, EFEMP1, FABP4, PPA1, LINC01119, LIMCH1, CCR1, HSPA4L, CUBN, PEG10, OXTR, INPP4B, ADGRG1, MARCHF4, QSOX1, SYNC, CHRDL1, B3GNT7, H2BC4, DKK1, LPAR3, HAO1, TLR3, PROCR,
KLF4, OPCML, ADRB2, BTN3A2, SEMA3C, TGM2, FST, AIM2, SLITRK5, SOCS2-AS1, DNER, MAB21L1, PPARG, RPL22L1, ADTRP, SLC39A7, CRADD, GCLM, PTX3, FGF1, CNTN3, MAGEC2, ECI2, LETM2, DLST,
COL5A3, SERPINB7, KRT15, NCAM1, LIF, XDH, PRICKLE1, BTN3A3, PUS7L, ACAT2, CCDC9B, INPP5F, TFPI, TFPI2, ZFAND1, ADORA2B, MRTO4, RRAS2, HLA-DRB3, XRCC4, CCN1, PRUNE2, HLA-DMA, B3GALT2, MYH15,
MEST, SLC26A4, BCL2A1, MALL, HLA-DRA, GK3, IL1RAP, SERF2, KRTAP1-5, SLC6A15, LURAP1L, STEAP1, TGFBR3, ACOX2, HACD1, ALCAM, GHR, MOK, PLA2G7, POSTN, MGLL, TENM1, CEBPZOS, GCNT1, CSF2RA,
ILF3-DT, VEGFC, LYSMD2, CCN2, CRACR2B, CCRL2, PRRG4, USP53, KCNJ5-AS1, NNMT, MILR1, PEX5L, SLC22A4, RGS4, PTGER2, AOX1, PLAU, LOXL1-AS1, MGP, EVI2B, SERPINA3, TLCD1, CEBPB, KCTD4, LINC00973,
EVI2A, RAB9B, HMOX1, APCDD1L, C15orf40, GSAP, CARD16, BDNF, KRTAP2-3, LOC100288911, SLC25A43, PNP, KRT17, PRR16, CLIP4, ITGB3, HMGCS1
